Organism: Homo sapiens
Source: Harmonizome dataset NIBR DRUG-seq U2OS MoA Box Gene Expression Profiles
Set type: drug perturbation
Association: gene-drug perturbation associations by differential expression of gene following drug perturbation
Measurement: gene expression by RNA-seq

Increased expression (79):
- MT2A (metallothionein 2A)
- TIMP1 (TIMP metallopeptidase inhibitor 1)
- UPP1 (uridine phosphorylase 1)
- CTSB (cathepsin B)
- PHC2 (polyhomeotic homolog 2)
- ITGB5 (integrin subunit beta 5)
- RNF145 (ring finger protein 145)
- HMGA1 (high mobility group AT-hook 1)
- KISS1 (KiSS-1 metastasis suppressor)
- EIF4EBP1 (eukaryotic translation initiation factor 4E binding protein 1)
- HRNR (hornerin)
- MMP9 (matrix metallopeptidase 9)
- TGM2 (transglutaminase 2)
- GLRX (glutaredoxin)
- TM4SF1 (transmembrane 4 L six family member 1)
- VGF (VGF nerve growth factor inducible)
- SDC4 (syndecan 4)
- RHOF (ras homolog family member F, filopodia associated)
- ESM1 (endothelial cell specific molecule 1)
- SCG5 (secretogranin V)
- MYL2 (myosin light chain 2)
- MFSD2B (MFSD2 lysolipid transporter B, sphingolipid)
- SMAGP (small cell adhesion glycoprotein)
- DNMBP (dynamin binding protein)
- SQSTM1 (sequestosome 1)
- NFKBIE (NFKB inhibitor epsilon)
- ETV4 (ETS variant transcription factor 4)
- EFHD2 (EF-hand domain family member D2)
- SLC3A2 (solute carrier family 3 member 2)
- SPNS1 (SPNS lysolipid transporter 1, lysophospholipid)
- TNIP1 (TNFAIP3 interacting protein 1)
- FOSL1 (FOS like 1, AP-1 transcription factor subunit)
- CEBPB (CCAAT enhancer binding protein beta)
- SMIM29 (small integral membrane protein 29)
- RPS28 (ribosomal protein S28)
- DDIT4 (DNA damage inducible transcript 4)
- SHC1 (SHC adaptor protein 1)
- COL13A1 (collagen type XIII alpha 1 chain)
- DCDC2C (doublecortin domain containing 2C)
- MAFF (MAF bZIP transcription factor F)
- MMP3 (matrix metallopeptidase 3)
- KRT18 (keratin 18)
- AMPD2 (adenosine monophosphate deaminase 2)
- GDF15 (growth differentiation factor 15)
- ATP6V0B (ATPase H+ transporting V0 subunit b)
- NEDD4L (NEDD4 like E3 ubiquitin protein ligase)
- ZNRF3 (zinc and ring finger 3)
- CDK2AP2 (cyclin dependent kinase 2 associated protein 2)
- DDIT3 (DNA damage inducible transcript 3)
- TRIB3 (tribbles pseudokinase 3)
- ITGA3 (integrin subunit alpha 3)
- SEC61A1 (SEC61 translocon subunit alpha 1)
- CD63 (CD63 molecule)
- SSR3 (signal sequence receptor subunit 3)
- ABTB1 (ankyrin repeat and BTB domain containing 1)
- NFKBIA (NFKB inhibitor alpha)
- CXCL8 (C-X-C motif chemokine ligand 8)
- PDLIM4 (PDZ and LIM domain 4)
- GALE (UDP-galactose-4-epimerase)
- NSMF (NMDA receptor synaptonuclear signaling and neuronal migration factor)
- MAP2K3 (mitogen-activated protein kinase kinase 3)
- BCL2L1 (BCL2 like 1)
- AVPI1 (arginine vasopressin induced 1)
- RSL1D1 (ribosomal L1 domain containing 1)
- FXYD5 (FXYD domain containing ion transport regulator 5)
- C12orf57 (chromosome 12 open reading frame 57)
- CLMB (calcimembrin)
- RPS5 (ribosomal protein S5)
- C19orf33 (chromosome 19 open reading frame 33)
- AK5 (adenylate kinase 5)
- SLC20A1 (solute carrier family 20 member 1)
- CD44 (CD44 molecule (IN blood group))
- MT1E (metallothionein 1E)
- IER3 (immediate early response 3)
- OAF (out at first homolog)
- HSPE1-MOB4 (HSPE1-MOB4 readthrough)
- ITGA2 (integrin subunit alpha 2)
- LINC02762 (long independently transcribed non-coding RNA 2762)
- OLAH (oleoyl-ACP hydrolase)

Decreased expression (69):
- ACTG1 (actin gamma 1)
- FDFT1 (farnesyl-diphosphate farnesyltransferase 1)
- CLPTM1L (CLPTM1 like)
- SCD (stearoyl-CoA desaturase)
- AP1M2 (adaptor related protein complex 1 subunit mu 2)
- TPM1 (tropomyosin 1)
- FADS2 (fatty acid desaturase 2)
- ERG28 (ergosterol biosynthesis 28 homolog)
- MMP24 (matrix metallopeptidase 24)
- CPA4 (carboxypeptidase A4)
- KRT80 (keratin 80)
- DHCR7 (7-dehydrocholesterol reductase)
- PDLIM1 (PDZ and LIM domain 1)
- SH3D19 (SH3 domain containing 19)
- EDN2 (endothelin 2)
- GADD45B (growth arrest and DNA damage inducible beta)
- CRYAB (crystallin alpha B)
- NPPB (natriuretic peptide B)
- S100A10 (S100 calcium binding protein A10)
- BMP4 (bone morphogenetic protein 4)
- STRA6 (signaling receptor and transporter of retinol STRA6)
- MSMO1 (methylsterol monooxygenase 1)
- CXCL14 (C-X-C motif chemokine ligand 14)
- MUSK (muscle associated receptor tyrosine kinase)
- TMSB4X (thymosin beta 4 X-linked)
- DHRS2 (dehydrogenase/reductase 2)
- PFDN1 (prefoldin subunit 1)
- HMGCS1 (3-hydroxy-3-methylglutaryl-CoA synthase 1)
- COL1A1 (collagen type I alpha 1 chain)
- MTDH (metadherin)
- GLIS2 (GLIS family zinc finger 2)
- TAGLN (transgelin)
- MAB21L4 (mab-21 like 4)
- LMBR1 (limb development membrane protein 1)
- FOLR2 (folate receptor beta)
- GALNT2 (polypeptide N-acetylgalactosaminyltransferase 2)
- RHOB (ras homolog family member B)
- MVK (mevalonate kinase)
- TCP11L1 (t-complex 11 like 1)
- SQLE (squalene epoxidase)
- WNT11 (Wnt family member 11)
- KRT17 (keratin 17)
- HSPB1 (heat shock protein family B (small) member 1)
- POTEF (POTE ankyrin domain family member F)
- DBI (diazepam binding inhibitor, acyl-CoA binding protein)
- PLEKHG3 (pleckstrin homology and RhoGEF domain containing G3)
- FAM171A1 (family with sequence similarity 171 member A1)
- INPP4A (inositol polyphosphate-4-phosphatase type I A)
- IDI1 (isopentenyl-diphosphate delta isomerase 1)
- SPTAN1 (spectrin alpha, non-erythrocytic 1)
- CLDN4 (claudin 4)
- CDKN2D (cyclin dependent kinase inhibitor 2D)
- CYTH3 (cytohesin 3)
- PARP2 (poly(ADP-ribose) polymerase 2)
- RRM2 (ribonucleotide reductase regulatory subunit M2)
- SYNPO (synaptopodin)
- RAP2B (RAP2B, member of RAS oncogene family)
- SREBF2 (sterol regulatory element binding transcription factor 2)
- MMP24OS (MMP24 opposite strand)
- DNAJB2 (DnaJ heat shock protein family (Hsp40) member B2)
- CDKN3 (cyclin dependent kinase inhibitor 3)
- ADARB1 (adenosine deaminase RNA specific B1)
- CLU (clusterin)
- STARD4 (StAR related lipid transfer domain containing 4)
- TMEM37 (transmembrane protein 37)
- TUBB2B (tubulin beta 2B class IIb)
- CRYBG2 (crystallin beta-gamma domain containing 2)
- FSTL1 (follistatin like 1)
- FSTL3 (follistatin like 3)

Gene list: BD-36-VB52_10uM
Dose=10uM, Galeterone, Cytochrome P450 CYP17 (17alpha-Hydroxylase/C17-20 Lyase) Inhibitors;Androgen Receptor Antagonists targeting AR, CYP17A1 (Novartis, 11188409)
Link: https://pubchem.ncbi.nlm.nih.gov/compound/11188409
